Organism: Homo sapiens
Source: Enrichr library L1000 Kinase and GPCR Perturbations
Set type: genes differentially expressed after knockdown, knockout, mutation or overexpression of the named gene
Resource: https://clue.io/

Up-regulated or higher (300):
A2M, ABCC5, ABHD14A, ACRV1, ACTR8, ADAM22, ADARB2, AFF3, AGTR2, ALMS1, ALOX15, APIP, APOE, ARHGAP19, ARHGEF40, ARPC5L, ASPA, ATIC, BARX2, BBOF1, BBS9, BMP10, BZW2, C12orf43, C1orf105,
C1QL1, CACNA1G, CACNA1I, CACTIN, CAMKMT, CBR3, CC2D1A, CCDC7, CCL1, CCR8, CD33, CDH20, CDK7, CDYL, CEACAM6, CEP290, CEP41, CETN1, CFHR5, CGGBP1, CLDN9, COX17, CPSF6, CPVL, CRHBP,
CROCC, CRYBB3, CSTF2, CTAG2, CYP27A1, CYP2C19, CYP2R1, CYP4F12, DAZAP1, DCAF10, DDR2, DDX51, DGCR11, DIDO1, DLGAP2, DNAJB12, DNAJC4, DNM2, DOP1B, EBF2, EBLN2, EFHD1, EHMT1, EIF1B, ELK1,
EPHA1, EPS15L1, EWSR1, FAHD2A, FAM204A, FBLN2, FGF12, FMO6P, FNBP1, FOXO3, FOXRED2, FUBP1, FZD9, GABRB2, GATA3, GDAP2, GDF11, GJD2, GLRA2, GML, GNL2, GPR173, GPR37, GPR88, GSTM1,
GSTM2, GTF2E2, H2AC4, H4C6, HDLBP, HHEX, HIRIP3, HLA-DOB, HMHB1, HNRNPDL, HOXB5, HPSE2, HRH4, HS3ST3B1, HTN1, HTR1D, HTR7, IBA57, IFIT1, IFNA1, IFNA21, IGF2BP3, IGHG1, IKZF1, IKZF5,
IL21, ING2, IRS4, ISOC1, ITGAX, KCNJ5, KDM5A, KIF21B, KIR2DL1, KLHL28, KLHL29, KPTN, KRT33B, LARS2, LDHA, LETM1, LIMA1, LINC00597, LOC100272228, LOC51145, LOC92249, LPIN1, LPO, LSM3, MAB21L1,
MAL, MAMLD1, MAN2B2, MAPKAPK2, MC2R, MED12, MEF2D, MEG3, MFF, MFN1, MICAL3, MLL4, MOBP, MRPL52, MSI1, MTA2, MTF2, MTHFD2, MTMR10, MUSK, MZF1, NAALADL1, NECTIN1, NELFA, NIPAL3,
NOL10, NR2E1, NSD3, NYX, OPCML, OR10C1, OR1E1, OR7A10, OR7A5, OR7E19P, OSTF1, PARG, PCCA, PCDHGA1, PCDHGA10, PDCD2, PDCD4, PDK2, PEAK1, PGAM1, PHACTR1, PHOX2B, PIK3C3, PIP, PKIG,
PLAC1, PMS2P3, POLA1, PON1, POR, POU2F1, PPIA, PRKAG2, PRKCE, PRKG2, PRPS1, PRRG3, PSMF1, PURG, QPRT, RAB5IF, RAB6B, RABEP2, RABL6, RBM41, RBP4, RING1, ROBO3, RPL13A, RPL18,
RPL39, RPS27, RPS2P45, RPS4X, RREB1, RUNX1, SAYSD1, SCN10A, SENP7, SEPTIN11, SEPTIN8, SHOX, SIGLEC8, SIX1, SKP2, SLC22A7, SLC24A2, SLC25A1, SLC25A10, SLC26A1, SLC26A2, SLC26A3, SLC41A3, SLC5A7, SLC6A9,
SLPI, SMARCA1, SMR3B, SP110, SPAG11A, SPO11, SSBP2, SSX3, STX17, STXBP5L, SYNE3, SZRD1, TACC1, TAF9B, TBC1D13, TBC1D8B, THOC6, TLR6, TMEM242, TMEM33, TMEM40, TRAC, TRAPPC3, TRO, TRPC7,
TRPV5, TSEN2, TSR2, TUBA8, TUBB4A, TUBB6, UTP3, VAV1, VCPIP1, VPS37C, VPS39, VPS72, WDR70, WWOX, XAB2, XPNPEP2, XPOT, YLPM1, ZC3HAV1, ZCWPW1, ZMYM1, ZNF205-AS1, ZNF324B, ZNF350, ZNF550

Down-regulated or lower (300):
ABHD17A, ACADSB, ACHE, ACSL3, ADGRF1, ADI1, AGER, AGL, AKAP4, ALAS1, ALG5, ALKBH1, APPBP2, ARHGAP1, ARSF, ASPHD1, ATG7, ATN1, ATP6V0A4, AVL9, AVP, BAG1, BCAP31, BEST2, BICRAL,
BLOC1S1, BLVRB, BTG3, C11orf58, C1orf116, C22orf31, CAAP1, CACNA1A, CALM1, CALM3, CAMK1D, CANT1, CCT8L2, CD36, CD4, CDC34, CDH7, CDK20, CELF3, CENPT, CEP131, CFL1, CHMP4A, CHRNA2, CIDEA,
CMPK1, CNOT1, COLEC10, COQ8B, CORO1C, CPM, CPNE7, CRYBB1, CSDE1, CSRP1, CTAGE11P, CTDNEP1, CTRL, CYB561, DCAF15, DCK, DDX19A, DGCR8, DHX34, DLEU1, DLG2, DLGAP1, DNAH3, DOT1L, DUSP26,
DUSP3, E2F1, ECHDC3, EFCC1, EFR3B, EGF, EGFL7, EIF2S3, ENOX2, EPS15, ETV7, EXOSC5, FAAH, FAM149B1, FAM89B, FANCA, FBXW10B, FDFT1, FERRY3, FFAR3, FGF16, FICD, FMR1, FN1, FNDC8,
FOXE3, FOXN1, FOXP3, FSTL3, GGA3, GLP2R, GMEB2, GNAT1, GNB1, GNPTAB, GOSR2, GPR162, GPR3, GRIN1, GRK4, GRM2, H2BC9, H3-3B, H3-4, H4C7, H6PD, HACD3, HEXA-AS1, HLA-DRA, HOXD9,
HTR1A, IAPP, IFI35, IL15, IPPK, IRAK1, ITGB3BP, KCNC3, KCNC4, KIF2A, KLHL22, KLK14, KRT38, LARP1, LBR, LIMK1, LIN7B, LOC100130741, LOC730227, LRRC3, LTA4H, LYZL6, MADD, MAN1A2, MAP3K10,
MAP3K5, MAP3K6, MBD4, MCAT, MCM6, MED8, MED9, MIA2, MIP, MISP, MORF4L1, MOS, MR1, MRPL13, MRPS2, MRPS7, MTHFD2L, MTO1, MTOR, MTSS1, MYOF, NAGK, NDUFA3, NFKB2, NGDN,
NLE1, NOL8, NRAS, NSDHL, NT5DC3, NUP85, OPRD1, OSGIN1, OSM, PADI1, PAFAH2, PAPPA, PARP8, PCDHA5, PCDHB1, PDIA2, PDLIM5, PDX1, PHTF1, PIGA, PIN1P1, PITX3, PLEK, PLEKHA1, PLEKHH3,
PNMA3, POFUT2, POLR2B, POMT2, POPDC2, PPP1R2C, PPP6R2, PPY2P, PRLH, PRRG2, PSMA1, PSMD7, PTPRS, PYGO1, RAB15, RAB17, RAB1B, RABEPK, RAX, RBBP9, RBPJL, REG1CP, RER1, RETREG3, RFNG,
RGR, RMDN3, RNF123, RNF138, ROR2, RORB, RPA4, RPL13P5, RPL23A, RPL3L, RPL41, RPL7A, RPL9, RPS10, RPS18, RPS24, RSU1, RXFP3, SAMD4B, SAMM50, SCYL3, SEMA4A, SEMA6B, SHANK1, SIM2,
SIX5, SLC10A3, SLC13A2, SLC22A17, SLC25A22, SLC5A6, SLC9A2, SMG6, SMTN, SMYD3, SOX30, SPCS3, SRSF10, SSR4, STOML1, SUZ12, TAF7L, TBK1, TES, TGM2, TIMM9, TMEM184C, TNIP1, TOGARAM1, TONSL,
TPT1, TPT1P8, TRIP11, TRNAU1AP, TSSK2, TTLL5, TUBBP5, UBP1, UCP3, UGDH, USB1, VDAC1, VPS35L, VSIG10, VSX1, WBP2, WDTC1, WNT1, WSB2, XRCC4, YBX3, ZNF174, ZNF446, ZNF623, ZNF771

Gene set: CCRL2 knockdown 96h HT29
